# PAGR1

Organism: Homo sapiens
Source: CM4AI KOLF21J CRISPRi Gene Perturbation Atlas, Harmonizome

Up-regulated genes (237):
NHLRC4, MAST4, PADI1, OR6F1, FSD2, ZFTRAF1, ASPA, LOC112694756, PRR18, OSER1, PLCXD3, SMIM45, SLCO1C1, PLAAT2, LIPT1, KCMF1, C22orf42, NELFB, GRXCR2, NPFF, CCL27, MAMDC2, BMP3, GPR149, P2RY6,
GATA3, OR7D2, EHBP1, SBK3, CFH, NUTM2B, KLHDC7A, PRB2, ITIH6, H4C1, SLC5A7, CD3E, UNC13C, DLX6, PAF1, CIP2A, CALHM1, CNOT6, MS4A12, IRAG2, FZD1, LRRD1, SPDYE9, SLC30A4, MICALL1,
KLHL35, KL, ALDH3A1, RHCG, ZFP2, HMX3, FOXE1, KLHL6, DERPC, GPX5, LILRB3, TMEM132D, SPATA22, PLG, SLX1B, ERAP2, BFAR, NKX2-2, RESP18, MAGED4, CABLES2, CATSPERT, S100A5, TMEM176A, PPP1R14C,
NOMO3, CLEC4D, PNMA5, CHRNB3, SLC5A3, C11orf16, IMPG1, VTCN1, FGFR3, AGT, KCTD21, PDE3A, FGFBP2, SIRT3, TMEM59, ALDH5A1, BAK1, DGCR6, XG, SGPL1, EDN3, SLC35D3, CAMTA2, SAA2, CDK5R2,
ZNF273, ATP13A4, SOAT2, RNASE6, GPR83, NFIL3, SLX1A, LRBA, NRGN, SOST, ROPN1L, ATF1, NTSR2, PNMA6F, SRD5A2, ACACA, NUTM2D, SRPX2, TINAG, IMPG2, HSF4, GJC2, CCDC187, ARSF, UFC1,
BEST3, SRGN, ARL13A, UBE4B, MGAM, SCGN, H1-6, HPGDS, COL10A1, MBD6, BDKRB1, KCNS2, LAMP3, KIF19, OR6J1, LVRN, SPI1, ERO1B, GDF7, SIM2, AWAT1, LTF, ERVV-1, GBP3, B4GAT1,
OR10J1, PBOV1, ZBBX, CIMIP2C, ZNF699, SLC2A7, GALK2, SAMD5, RTL9, GCSAM, FAM25G, MUC22, TAS2R8, TJP2, TMEM88, DLX3, CFAP97D1, IFNK, CD274, CHST1, ACE2, PRR35, ZNF185, AGTR1, SMCO1,
LHFPL3, FCMR, TBC1D3I, RNF4, GFI1, P2RX6, MPIG6B, COX15, VWA3A, TMEM71, BARHL1, TLR6, MAPK11, C2orf78, PKIB, KRT17, VAX2, SYCP1, PSMA4, MASP1, SMG9, TRAM1L1, TNFRSF6B, HSD17B13, ZNF804B,
NT5C1B, HCRTR1, LIMK1, DBX2, TNFSF10, CHRM4, PSORS1C1, DMP1, AKNAD1, DCT, ARHGEF38, ZNF558, IL4, TMEM212, CPA1, USP43, ACKR5, GMFG, GOLGA8M, CEBPE, GABRA4, NNMT, CRHR1, BFSP2, MAB21L2,
KCNJ5, TUBB1, OXGR1, CYP2F1, VPS13D, SMIM41, POSTN, EVI2A, TUBB8, A4GALT, ACKR2, ERICH6B
